NR1I3
Homo sapiens, CM4AI KOLF21J CRISPRi Gene Perturbation Atlas, Harmonizome

Up-regulated genes (221):
SMIM1, ZSCAN29, PRRX1, PAPOLB, ANP32B, BOD1L2, RPLP1, FAM163A, B4GALNT1, CHML, ARID5A, ARFGAP2, ASXL1, COL22A1, BTNL2, INSRR, NR4A3, TRIM72, ART4, ASB5, ZNF396, DEFB131B, ERAP2, AMER3, MROH7,
LMX1B, SH2D6, PET100, RBP4, SPCS2, APOBEC4, CELF6, SLC2A2, YPEL4, TREX2, SLC22A16, LY6H, KLF8, PCDH8, TMIGD1, GALNT5, TMEM127, LOXL3, IGIP, MEPE, EFCC1, SBSN, ESPNL, C9orf152, ACY3,
TMEM190, MLC1, GPR83, AQP7, TFPI, CHRDL2, ANKRD53, ABCA13, H4C14, CXCL13, MS4A6E, OR10A5, AAK1, NKX6-2, TRIM27, MAPK11, SFT2D1, GPR65, TMPRSS7, PCDHGA4, MAPK9, DYM, CNPY3, ANKRD63, GSTT2B,
WFDC8, GPT, PGR, GCNT2, PSORS1C1, PRH2, MUC20, SCN11A, TMEM132C, SEC14L3, NLRC3, MPV17, CFHR3, GALR2, KRT40, TESC, NWD1, TTC16, GRIA2, SLC17A8, ANKRD20A1, RGS2, SLC6A20, MRPL54, LORICRIN,
NEU4, PMCH, COPZ2, MAGIX, FBXO15, C11orf96, MORN5, KCNC2, MFAP5, IHO1, MUC22, MC5R, RALYL, ANKK1, ERICH6B, CFAP141, TAF9B, OR52P1, ADRB3, SIGLEC15, MYO16, NHERF4, HNRNPM, MYF6, SCP2,
FCER1G, A1BG, RPP30, ST3GAL6, TMOD3, MS4A12, DNASE2B, TRPM2, PTGFR, FPGT, EGR3, ACSM5, H2BC7, FAM221A, PTGS2, VCX3B, DNAJC22, TSSK1B, TXNDC8, CST4, CD300A, LHX5, TNR, GOLGA8K, NKX3-1,
GJB4, OTC, DOCK5, PIWIL3, RUVBL2, OR6J1, CHRFAM7A, RAB44, MAEL, TMPRSS4, APLN, CNTF, LY6G6C, ACP3, HKDC1, ERMN, PCARE, ART5, NLRP14, PRKCQ, SLC44A2, GPR85, KLF1, CYP51A1, SDSL,
CAMK1G, MISP3, ATOH7, MORC1, STK3, VAX2, MTERF3, CD33, RASD1, MEIKIN, UROC1, SIRT1, TLR3, SCRG1, MRPS6, NUP35, SUMF1, TRPC5OS, CTNNA3, MSANTD1, DENND2D, KCNA7, ABCC5, TMPRSS6, CRX,
NLRC5, IRX1, BTAF1, SLFN12L, CYP1A2, FMR1NB, LATS1, CCBE1, ZNF575, MT1E, TCAF2, GOLGA7B, CDKAL1, CLEC4G, PTP4A1, DNAI1, NAPSA, FIMP1, DIP2A, NEUROD4, HLA-DMB
